# GSE229978_4_v_2_morphine_mouse

Organism: Mus musculus (genes given as human orthologs)
Source: Harmonizome dataset RummaGEO Drug Perturbation Signatures
Set type: drug perturbation
Association: gene-drug perturbation associations by differential expression of gene following drug perturbation
Measurement: gene expression by RNA-seq

h2o saline nucleus accumbens (brain) bulk normal microbiome vs gf morphine nucleus accumbens (brain) bulk microbiome (20mg/kg/day/7 days) (RummaGEO, )

Decreased expression (715):
STN1, DUSP7, H1-0, TFIP11, SF3B5, ADRM1, CITED4, UQCR11, KCNJ12, B4GAT1, IGSF8, TMBIM6, BOP1, FAM222A, NSMF, ARHGEF2, C6orf89, NCLN, BCKDHA, JUND, H2AJ, CNIH2, DESI1, ZNHIT1, SMIM45,
EIF3G, NUDT3, COX10, TMEM250, USP5, CCDC92B, NINL, COMMD5, CDIPT, ATF6B, SGSM3, RAB11B, EXOSC4, EFNA3, APLP1, TMEM132A, CHCHD10, LIPH, INKA2, MRPS24, FCRL2, KCNK2, FLAD1, H6PD, PGBD5,
HAGHL, MAN2B2, LPCAT4, FANCE, PCP4, NAGLU, MGAT4B, ATP5F1D, PMM1, COPS7A, ARL6IP4, NKX3-1, CALM3, CTSZ, REEP6, SCAND1, RGS6, TRMT61A, THOC5, TLE5, SHMT2, B3GALT4, MAP2K2, DPH5, BABAM1,
SLC35H1, PBX2, TTLL11, GNL1, SLC22A8, RUNDC3A, PGAM2, PKM, CRYL1, ARF5, RPL38, IER5L, TRIB3, FOXO6, BRSK1, FJX1, CGREF1, MSRB1, LAP3, LSM4, DLGAP3, RPP25, ACSL1, NDUFB7, AGAP3,
MRPL10, PINK1, RAB7A, CD276, RAB1B, SCARA3, EEPD1, ZFYVE28, TRPM4, FSCN1, FAM43B, PTMS, ATP9A, CDC34, TMEM151A, JUP, TTYH1, CHMP3, MAP6D1, POMGNT1, TTL, MGLL, ATP13A5, RNF187, NDUFA7,
EPDR1, HRAS, C1orf122, TPI1, SMARCD1, SHB, PLD3, PSMC3, KLC1, DMTN, SDF4, PIH1D1, TMEM51, MOCS3, PPME1, CERKL, SPRYD3, EGFL7, RIC8A, CRELD1, MAP3K10, GABARAPL1, UQCC3, ACVRL1, NIBAN2,
MMRN2, TCEAL3, APLP2, LDHA, ACTR1A, DPH1, PACSIN3, FSD1, OLFML3, PSAP, RXRG, ARFGAP1, ZNF385B, FBXO2, RASGEF1B, PLPP3, THY1, ALG1, JUN, RLBP1, GDPD5, SAE1, ST6GALNAC6, RMND5B, SPATA2,
MORN4, PLLP, UBXN6, AK1, BPGM, ADAMTS2, OTULIN, NDRG4, TMEM44, PLEKHG5, ASPHD2, COCH, G6PD, ABHD17A, TSLIG3C, SLC35D3, SELENOW, OAF, SCRN1, PDAP1, HPCA, MCAM, KCNIP3, KIFBP, LDHB,
C8orf33, FADS1, TEX264, ENG, REEP2, SH3GLB2, NEURL1, MAP3K12, KDR, ARPC3, PAPSS1, GTF2F1, TMEM38A, WNT7B, EIF4A3, SREBF2, TESK1, KCNG1, CNPY3, PLK5, PTN, AURKAIP1, SLC7A4, HEY1, WDR73,
ZNF346, CKB, ROMO1, AAMDC, BTBD6, LRRN2, IMPDH1, VTN, SFXN3, SMPD1, ATP6V0E2, GABRD, UFC1, MEN1, ILK, ALDH1B1, DNAJA3, ABHD12, BAG5, RPS7, SCYL3, NDUFS3, GORASP1, OS9, ADD1,
LDLR, GNA12, DUSP3, ARPC4, MPST, TPGS1, ITGB5, STK25, DMKN, FGFBP3, TMEM109, SMARCD3, RHOB, DBP, CHMP1A, ACO2, PI4K2A, SLC44A2, GALNT6, ATP5F1E, PCBP4, ANKRD34A, RTN1, CADM3, SERF2,
CSNK1G2, PARP6, SYT3, GIT1, TTC9B, S100A16, ST3GAL5, ARHGAP27, DOHH, MCU, TRIM8, ATP5F1A, SSBP4, JAKMIP1, APBB1, FEM1A, FKBP8, UCK2, MRPL2, LZTR1, NDUFAF3, TMEM242, ZNRD2, TOMM40L, GSR,
GSK3A, SHISA8, NAA38, RCOR2, MRPS9, RPL24, OGFR, IER5, PLXDC1, ESRRA, GAS2L1, SRM, LRRC28, SCMH1, HABP4, ARHGEF10L, LEPROT, TMEM98, PIN1, MRPS21, CCDC85B, FBXW2, GJC2, RNF112, KCNJ4,
ZDHHC18, GRIN2C, SMYD5, USF2, RNF220, NAAA, ATOX1, FABP5, SOX9, SPAG7, MAN2B1, STX6, PDHA1, RPL4, CAPZB, GNB2, ALDOA, MGAT5B, MVD, CLPTM1, LMCD1, AGPAT1, NDUFA3, CDC37, AP1S1,
MANSC1, SWI5, PET100, ELMO2, FBXO31, ADAMTSL5, CDK5R2, CACTIN, SEMA6B, TIE1, LHPP, R3HDM4, ARL6IP5, NECAB1, ADAP1, CSPG5, GRAMD2A, HEMK2, ARHGEF4, STMN4, SLC35A4, TMEM50A, ATXN7L3, APP, RXRB,
NEU2, BCAS3, PIGQ, TIPE1, DNLZ, EEF2, PLEKHO2, RTF2, MARCHF9, LRRC4, MYADML2, IDE, TMCC2, PPP1R9B, MFGE8, CHST2, ZFAND2B, SAMD1, GRB7, KEAP1, CLMP, POLR3H, RPN1, COX7C, DGAT2,
FKRP, SCG3, DNAJC17, PRKCZ, C8orf76, RPL36, TBC1D10B, ADCK1, PPFIA3, STRN4, MRPS26, SYT12, POLR2F, CDH9, FEZ1, DGLUCY, TAB1, UPF3A, AP2S1, ANP32A, RAB5C, IRF2BP1, MSANTD3, EMID1, PUF60,
SNN, RPAP3, DHCR7, RAD23A, PPP2R1A, OSBPL5, SLC16A3, AP2M1, SPNS1, STARD10, NHERF1, RPS6KL1, RPS6KA4, TST, SUN2, MACROH2A2, RNF167, USP2, PDGFRB, EWSR1, ANXA6, VPS11, SLC25A22, FAM241B, PAQR4,
MED16, GJA5, PPP1R1A, C2orf81, SLC8A2, PEBP1, UBTD1, SMARCB1, CHMP6, CRLF2, SEPTIN5, KAT2A, INTS5, ABCB8, NAPA, BCKDK, NMNAT3, SLC25A23, B4GALNT1, GDE1, SEPHS2, NDUFB9, AARSD1, LIN7B, ATP6V1E1,
AGFG2, RPL22, MCRS1, ENSA, NDUFS2, ZDHHC8, TEN1, EPHB6, RPL29, CA11, CLTB, FAM131A, TMOD1, PEX19, WSB2, RFLNB, TESC, PWWP2B, NDUFAF8, FBXL15, ORAI2, RRP1, LETMD1, SETD3, H1-10,
ASIC4, SV2B, BLVRA, BACE2, TMED9, GLYCTK, TXNL4B, INSYN1, KCTD17, PIK3R2, FASTK, EIF3B, STK11, B4GALT2, HNRNPAB, NRGN, FAM163A, DNAJC14, VPS52, CLU, ARMC5, HID1, MAP7D1, DPY19L1, RBCK1,
SPRN, KIFC2, HNRNPDL, TALDO1, TMEM203, GFRA4, EEF1A2, ANKRD40, SFXN5, TCEAL5, SEMA5B, PRADC1, NKIRAS2, TXN2, AKT2, SHF, LARP6, LRRC10B, CHID1, ENTREP3, CTBP1, FARS2, CCM2, CFL1, SIL1,
RTN2, PLTP, PDGFB, KCNJ11, ALAS1, C1orf216, CDK5R1, SCARB1, MPDU1, C1QTNF4, SLC35B2, CHGB, FAM171A2, ACSL5, ADORA1, CTDNEP1, SYT11, FFAR2, SARS1, TBC1D20, BECN1, FIG4, ARHGDIA, SPAG6, TGFA,
SEC14L2, TMEM184B, DNAJB12, SLC9A1, RASL11B, TMUB2, LSM14B, TSPAN7, PTP4A3, GMPR, CENPB, ABHD16A, AP2A1, PALM, EVL, ENO2, JPH3, METTL22, ACTB, FAM162A, WSCD1, CHST1, DDR1, DMWD, GOT2,
CUEDC2, IFT20, TMEM200B, CAMK2B, LRTM2, SPATS2, HIPK4, DDX49, DUT, SMUG1, SNX15, RASGRP2, BAG1, PCSK2, PHACTR3, PARK7, ZBTB22, EXOC6, INF2, LIX1, ZBTB47, LRP10, NDUFA13, CTSA, CLDN5,
PIP4K2C, KCNAB2, RANBP3, EMC10, MYH7B, KRT10, OAZ1, ALDH3B1, CHN1, NUDT18, SLC38A3, SLC35E4, ECSIT, PRKAB1, CHMP7, PRRT2, MICU1, ACTG1, NHP2, TIMM13, PGS1, BBLN, ASRGL1, KLC3, VPS4A,
TMEM121B, ABCB9, DHCR24, MATK, ANXA11, CCDC107, MPND, MKRN1, CCDC12, THEM6, CORO1B, RBFOX3, STK32C, MARK4, DACT2, SLC35C1, COG7, PTPN7, RNF26, SORCS2, SPSB3, PCP4L1, MLF2, ZNF771, DMAP1,
IGFBP6, NDUFS8, C9orf50, SPINT1, AARS1, MAPK8IP1, ATP5ME, CADM4, RASGEF1C, PPDPF, SNCA, EPN1, RASL10B, ITGA5, U2AF1L4, NTM, ZNHIT2, PPP1CA, FAM20C, ACTR1B, AKT1, APRT, SF3A2, TGFB3, LGI4,
UQCC2, MAP4, DCTPP1, TOMM6, YKT6, EIF4H, RGS9, ERGIC1, MRPL40, ZMAT2, RBFA, NUBP2, SDHAF1, BOK, CYP46A1

Study: GSE229978
Link: https://rummageo.com/term-search?q=GSE229978
